Organism: Homo sapiens
Source: Enrichr library LINCS L1000 Chem Pert
Set type: genes differentially expressed after treatment with a drug or compound
Resource: https://clue.io/

Up-regulated or higher (119):
- AASS (aminoadipate-semialdehyde synthase)
- ABI2 (abl interactor 2)
- ACOX3 (acyl-CoA oxidase 3, pristanoyl)
- ADCYAP1 (adenylate cyclase activating polypeptide 1)
- ANKRA2 (ankyrin repeat family A member 2)
- AOX1 (aldehyde oxidase 1)
- APBB2 (amyloid beta precursor protein binding family B member 2)
- ARID1A (AT-rich interaction domain 1A)
- ARID3B (AT-rich interaction domain 3B)
- ARMC6 (armadillo repeat containing 6)
- ATN1 (atrophin 1)
- ATP6V0A2 (ATPase H+ transporting V0 subunit a2)
- AURKA (aurora kinase A)
- BAP1 (BRCA1 associated deubiquitinase 1)
- BHMT2 (betaine--homocysteine S-methyltransferase 2)
- BTG1 (BTG anti-proliferation factor 1)
- C1orf54 (chromosome 1 open reading frame 54)
- C2CD2L (C2CD2 like)
- C3orf18 (chromosome 3 open reading frame 18)
- CACNA1D (calcium voltage-gated channel subunit alpha1 D)
- CALU (calumenin)
- CAPG (capping actin protein, gelsolin like)
- CAV2 (caveolin 2)
- CBX8 (chromobox 8)
- CCHCR1 (coiled-coil alpha-helical rod protein 1)
- CCND2 (cyclin D2)
- CD2AP (CD2 associated protein)
- CEP68 (centrosomal protein 68)
- CEP76 (centrosomal protein 76)
- CFH (complement factor H)
- CLASP2 (cytoplasmic linker associated protein 2)
- CLDND1 (claudin domain containing 1)
- CLEC10A (C-type lectin domain containing 10A)
- CLU (clusterin)
- CNOT1 (CCR4-NOT transcription complex subunit 1)
- CNPPD1 (cyclin Pas1/PHO80 domain containing 1)
- COL4A3 (collagen type IV alpha 3 chain)
- CRISP1 (cysteine rich secretory protein 1)
- CS (citrate synthase)
- CSTF2 (cleavage stimulation factor subunit 2)
- CTSB (cathepsin B)
- CYP2C9 (cytochrome P450 family 2 subfamily C member 9)
- CYP2E1 (cytochrome P450 family 2 subfamily E member 1)
- DICER1 (dicer 1, ribonuclease III)
- DIMT1 (DIM1 rRNA methyltransferase and ribosome maturation factor)
- DKFZP434A062 (uncharacterized LOC26102)
- DPY19L4 (dpy-19 like 4)
- EDEM2 (ER degradation enhancing alpha-mannosidase like protein 2)
- EI24 (EI24 autophagy associated transmembrane protein)
- ENDOU (endonuclease, poly(U) specific)
- ENSA (endosulfine alpha)
- ERG (ETS transcription factor ERG)
- FBXO24 (F-box protein 24)
- FRS2 (fibroblast growth factor receptor substrate 2)
- G6PC2 (glucose-6-phosphatase catalytic subunit 2)
- GHR (growth hormone receptor)
- GNA11 (G protein subunit alpha 11)
- GOLGA2 (golgin A2)
- GRN (granulin precursor)
- HCG4B (HLA complex group 4B)
- HEXB (hexosaminidase subunit beta)
- HIRA (histone cell cycle regulator)
- HMBS (hydroxymethylbilane synthase)
- HNF4A (hepatocyte nuclear factor 4 alpha)
- HNRNPF (heterogeneous nuclear ribonucleoprotein F)
- HSD17B12 (hydroxysteroid 17-beta dehydrogenase 12)
- HSPA13 (heat shock protein family A (Hsp70) member 13)
- HTR5A (5-hydroxytryptamine receptor 5A)
- HUS1 (HUS1 checkpoint clamp component)
- IDH3B (isocitrate dehydrogenase (NAD(+)) 3 non-catalytic subunit beta)
- IFT122 (intraflagellar transport 122)
- IFT81 (intraflagellar transport 81)
- ITPR1 (inositol 1,4,5-trisphosphate receptor type 1)
- KCNK1 (potassium two pore domain channel subfamily K member 1)
- KCNK7 (potassium two pore domain channel subfamily K member 7)
- KIAA0753 (KIAA0753)
- LAX1 (lymphocyte transmembrane adaptor 1)
- LDLR (low density lipoprotein receptor)
- MIA2 (MIA SH3 domain ER export factor 2)
- MPC2 (mitochondrial pyruvate carrier 2)
- MYLK (myosin light chain kinase)
- NABP1 (nucleic acid binding protein 1)
- NFKBIA (NFKB inhibitor alpha)
- NOP14-AS1 (NOP14 antisense RNA 1)
- NOTCH1 (notch receptor 1)
- NOX4 (NADPH oxidase 4)
- NPHP4 (nephrocystin 4)
- NRG1 (neuregulin 1)
- NUDT7 (nudix hydrolase 7)
- OTUB1 (OTU deubiquitinase, ubiquitin aldehyde binding 1)
- PDGFRA (platelet derived growth factor receptor alpha)
- PKP3 (plakophilin 3)
- PLEKHH3 (pleckstrin homology, MyTH4 and FERM domain containing H3)
- PLPBP (pyridoxal phosphate binding protein)
- PMVK (phosphomevalonate kinase)
- PPP6R1 (protein phosphatase 6 regulatory subunit 1)
- PTGES (prostaglandin E synthase)
- PTN (pleiotrophin)
- RAB3GAP2 (RAB3 GTPase activating non-catalytic protein subunit 2)
- RAD50 (RAD50 double strand break repair protein)
- RAP2A (RAP2A, member of RAS oncogene family)
- RASGRP2 (RAS guanyl releasing protein 2)
- RENBP (renin binding protein)
- SEC63 (SEC63 protein translocation regulator)
- SORBS3 (sorbin and SH3 domain containing 3)
- SYNGR3 (synaptogyrin 3)
- SYNRG (synergin gamma)
- TAF1A (TATA-box binding protein associated factor, RNA polymerase I subunit A)
- TBC1D1 (TBC1 domain family member 1)
- TCP11L1 (t-complex 11 like 1)
- TDRD3 (tudor domain containing 3)
- TLCD3A (TLC domain containing 3A)
- TRAP1 (TNF receptor associated protein 1)
- UBQLN2 (ubiquilin 2)
- ZBTB35 (zinc finger and BTB domain containing 35)
- ZC3H7B (zinc finger CCCH-type containing 7B)
- ZNF91 (zinc finger protein 91)
- ZWINT (ZW10 interacting kinetochore protein)
- ZXDB (zinc finger X-linked duplicated B)

Down-regulated or lower (120):
- ZNF84 (zinc finger protein 84)
- STAT5B (signal transducer and activator of transcription 5B)
- DSP (desmoplakin)
- ADCY1 (adenylate cyclase 1)
- ALMS1 (ALMS1 centrosome and basal body associated protein)
- H3-3B (H3.3 histone B)
- ZNHIT1 (zinc finger HIT-type containing 1)
- RECK (reversion inducing cysteine rich protein with kazal motifs)
- AASDHPPT (aminoadipate-semialdehyde dehydrogenase-phosphopantetheinyl transferase)
- GRB14 (growth factor receptor bound protein 14)
- CD74 (CD74 molecule)
- CEP135 (centrosomal protein 135)
- CAPN2 (calpain 2)
- PRB1 (proline rich protein BstNI subfamily 1)
- DHRS7B (dehydrogenase/reductase 7B)
- BAHD1 (bromo adjacent homology domain containing 1)
- ZSCAN16 (zinc finger and SCAN domain containing 16)
- DECR2 (2,4-dienoyl-CoA reductase 2)
- POLR1HASP (POLR1H antisense, pseudogene)
- TEF (TEF transcription factor, PAR bZIP family member)
- SLF2 (SMC5/6 complex localization factor 2)
- GUCY1A2 (guanylate cyclase 1 soluble subunit alpha 2)
- GATA3 (GATA binding protein 3)
- DOK2 (docking protein 2)
- BCL6 (BCL6 transcription repressor)
- CYP1A1 (cytochrome P450 family 1 subfamily A member 1)
- FLNB (filamin B)
- CHD3 (chromodomain helicase DNA binding protein 3)
- ARAP2 (ArfGAP with RhoGAP domain, ankyrin repeat and PH domain 2)
- ZYX (zyxin)
- ZDHHC6 (zDHHC palmitoyltransferase 6)
- CDK5RAP3 (CDK5 regulatory subunit associated protein 3)
- JMJD6 (jumonji domain containing 6, arginine demethylase and lysine hydroxylase)
- ELK4 (ETS transcription factor ELK4)
- ZRSR2 (zinc finger CCCH-type, RNA binding motif and serine/arginine rich 2)
- NRIP1 (nuclear receptor interacting protein 1)
- ELAVL1 (ELAV like RNA binding protein 1)
- GNA11 (G protein subunit alpha 11)
- TOP2A (DNA topoisomerase II alpha)
- AMBRA1 (autophagy and beclin 1 regulator 1)
- GNG11 (G protein subunit gamma 11)
- ZNRF4 (zinc and ring finger 4)
- TOX4 (TOX high mobility group box family member 4)
- FGD6 (FYVE, RhoGEF and PH domain containing 6)
- HFE (homeostatic iron regulator)
- ACOT7 (acyl-CoA thioesterase 7)
- MARS1 (methionyl-tRNA synthetase 1)
- GRIN1 (glutamate ionotropic receptor NMDA type subunit 1)
- DOCK6 (dedicator of cytokinesis 6)
- BAHCC1 (BAH domain and coiled-coil containing 1)
- GPR161 (G protein-coupled receptor 161)
- ADD3 (adducin 3)
- SGF29 (SAGA complex associated factor 29)
- ARRB1 (arrestin beta 1)
- GGA1 (golgi associated, gamma adaptin ear containing, ARF binding protein 1)
- ZNF839 (zinc finger protein 839)
- TNIP1 (TNFAIP3 interacting protein 1)
- GNAS (GNAS complex locus)
- CD7 (CD7 molecule)
- BMAL1 (basic helix-loop-helix ARNT like 1)
- POP4 (POP4 ribonuclease P/MRP subunit)
- CALM3 (calmodulin 3)
- HLA-DMA (major histocompatibility complex, class II, DM alpha)
- DNAH17 (dynein axonemal heavy chain 17)
- RPL39L (ribosomal protein L39 like)
- PLA2G4A (phospholipase A2 group IVA)
- G3BP2 (G3BP stress granule assembly factor 2)
- FTCD (formimidoyltransferase cyclodeaminase)
- GRIA3 (glutamate ionotropic receptor AMPA type subunit 3)
- CD82 (CD82 molecule)
- GBA1LP (glucosylceramidase beta 1 like, pseudogene)
- CHL1 (cell adhesion molecule L1 like)
- CRISP3 (cysteine rich secretory protein 3)
- TVP23B (trans-golgi network vesicle protein 23 homolog B)
- NR2F6 (nuclear receptor subfamily 2 group F member 6)
- LRCH1 (leucine rich repeats and calponin homology domain containing 1)
- ARL6IP4 (ARF like GTPase 6 interacting protein 4)
- ZNF93 (zinc finger protein 93)
- CALY (calcyon neuron specific vesicular protein)
- LAMP1 (lysosome associated membrane protein 1)
- PRKACB (protein kinase cAMP-activated catalytic subunit beta)
- EFCAB14 (EF-hand calcium binding domain 14)
- IGHM (immunoglobulin heavy constant mu)
- MNAT1 (MNAT1 component of CDK activating kinase)
- AFF1 (ALF transcription elongation factor 1)
- COPB2 (coat protein complex I subunit beta 2)
- MSH6 (mutS homolog 6)
- ASAH1 (N-acylsphingosine amidohydrolase 1)
- CAPZB (capping actin protein of muscle Z-line subunit beta)
- GRM4 (glutamate metabotropic receptor 4)
- XPNPEP3 (X-prolyl aminopeptidase 3)
- GFI1B (growth factor independent 1B transcriptional repressor)
- FXR1 (FMR1 autosomal homolog 1)
- LYPLA1 (lysophospholipase 1)
- ASMT (acetylserotonin O-methyltransferase)
- RPS6 (ribosomal protein S6)
- PPP2R3C (protein phosphatase 2 regulatory subunit B''gamma)
- JADE2 (jade family PHD finger 2)
- ZSCAN12 (zinc finger and SCAN domain containing 12)
- ADAM12 (ADAM metallopeptidase domain 12)
- ATP2A3 (ATPase sarcoplasmic/endoplasmic reticulum Ca2+ transporting 3)
- CABIN1 (calcineurin binding protein 1)
- FN1 (fibronectin 1)
- ATP6V1D (ATPase H+ transporting V1 subunit D)
- EVA1B (eva-1 homolog B)
- LSM14A (LSM14A mRNA processing body assembly factor)
- CYB561D2 (cytochrome b561 family member D2)
- MTCL1 (microtubule crosslinking factor 1)
- CADM3 (cell adhesion molecule 3)
- ZZEF1 (zinc finger ZZ-type and EF-hand domain containing 1)
- TRAPPC6A (trafficking protein particle complex subunit 6A)
- TFDP1 (transcription factor Dp-1)
- TACC2 (transforming acidic coiled-coil containing protein 2)
- GGA2 (golgi associated, gamma adaptin ear containing, ARF binding protein 2)
- CASP2 (caspase 2)
- ZPBP (zona pellucida binding protein)
- PRKACA (protein kinase cAMP-activated catalytic subunit alpha)
- ATG4B (autophagy related 4B cysteine peptidase)
- AQP5 (aquaporin 5)
- GFRA4 (GDNF family receptor alpha 4)

Set: CPC014 MCF7 24H-s1120-10.0
